Organism: Homo sapiens
Source: Enrichr library LINCS L1000 Chem Pert Consensus Sigs
Set type: genes differentially expressed after treatment with a drug or compound
Resource: https://maayanlab.cloud/sigcom-lincs/#/Download

Up-regulated or higher (244):
ADAM9, ADM, AKAP12, AKT3, ALDH1A3, ANKRD10, ANKRD11, ANKRD12, ANXA3, APOD, AREG, ARG1, ARHGAP29, ARHGEF2, ASNS, ATF3, ATF4, ATXN1, BAG2, BAMBI, BBX, BCHE, BCL10, BPI, BTG1,
BTG2, CA2, CAMK2N1, CAP1, CAPN2, CASK, CCN1, CCNA1, CCNG2, CD55, CDK17, CDK19, CDKN1A, CHAC1, CHD1, CLDN4, CLIC4, CLIP2, CNPY3, COTL1, CRABP2, CREM, CSGALNACT1, CSGALNACT2, CSNK1A1,
CSNK2A2, CTBP2, CTH, CTSZ, CXCL2, CXCL3, CXCL8, DCHS1, DDIT3, DDIT4, DDX10, DIPK1A, DKK1, DNAJB2, DNAJB4, DNAJB9, DNAJC12, DST, DUSP3, DUSP4, DUSP5, DUSP6, EGR1, EGR3, EIF1,
EIF3A, ELL2, EMX2, EPS8, ESR1, FHL2, FKBP11, FOSB, FOSL1, FOXG1, FOXJ3, FRMD4B, FST, FXYD5, FYN, GADD45A, GADD45B, GATA6, GEM, GFOD1, GFPT1, GLRX, GLS, GNG12, GOLM1,
GRB10, GREM1, GTPBP2, HBEGF, HBP1, HERPUD1, HES1, HMGA1, HMOX1, HSPA13, HSPA1A, IER2, IER3, IER5, IFRD1, IGF2BP2, IL1B, IL6ST, IL7R, INHBA, INPP1, ISG20, ITGA5, ITPRID2, JADE2,
JOSD1, JUN, KCNK1, KIF5B, KLF6, KLF9, KRT23, LARP6, LCN2, LIF, LPP, LPXN, LRRFIP1, MAFF, MAFG, MAN2A1, MAP1LC3B, MBNL1, MBNL2, MCL1, MGLL, MICAL2, MMD, MPDZ, MT1E,
MT1F, MT1G, MT1H, MT1HL1, MT1M, MTHFD2, MYO6, MYRF, NFATC4, NFE2L2, NPC1, NR1D2, NR4A1, NR4A2, NRP1, NT5E, NUP58, NUPR1, OXTR, PAMR1, PAWR, PCK2, PDCD4, PDGFA, PDP1,
PHGDH, PHLDA1, PLIN2, PMAIP1, PNKP, POPDC3, POSTN, PPP1R15A, PPP1R16B, PSAT1, PSD3, PSPC1, PTPN12, PXDC1, RAMP1, RCAN1, RGCC, RGS10, RPS6KA2, RPS6KA5, S100A11, S100P, SAT1, SCGB2A2, SERINC1,
SERPINA3, SERPINB2, SHMT2, SLC38A1, SLC38A2, SLC3A2, SLC7A1, SLC7A11, SMOX, SORBS1, SOX9, SPAG9, SPATS2L, SPON2, SQSTM1, STK10, STX1A, STX3, SYNJ2, TES, TFF1, TFPI2, TGFA, TGFB1I1, TGFBR3,
THBS1, TIPARP, TLN1, TRIB1, TUBB2A, TXNRD1, UPP1, USP25, USP3, WASHC4, WIPF1, WIPI1, XBP1, YWHAE, ZBTB18, ZBTB38, ZFP36, ZMYM2, ZYX

Down-regulated or lower (247):
ACAA1 ACAT2 ACP5 ADI1 AKAP7 AKR7A2 ALDH18A1 ALDH5A1 ALDOC ALG6 ANOS1 AQP1 ASF1B ATP5MC1 B4GAT1 BAHCC1 BCL11A BCL7C BDH2 BEX3 BIRC5 BST2 C1S C3 CADM1
CCL19 CCNA2 CD36 CD58 CDC20 CDCA4 CDH1 CEBPA CETN2 CFI CHCHD7 CHI3L1 CHPT1 CLCA2 CLEC7A CLIC3 CLU COA3 COG7 COX5B CPVL CRYZ CSRP2 CTSC CXCL10
CXCL11 CXCL13 CXCL14 CXCL9 CYB5A CYC1 CYP4B1 DACT1 DBI DCK DHCR24 DHCR7 DHFR DHRS11 DHRS2 DLGAP5 DLK1 DNMT3B DPYD DUT EBP EIF5A ELP5 ERBB2 ERG28
ERLIN2 FABP7 FAM162A FDFT1 FDPS FUS FXYD6 GALNT11 GBP1 GGH GINS1 GINS2 GJA1 GLRX5 GLUL GPC3 GPD1L GPRC5B HACD2 HADH HEY1 HMGB3 HMGCR HMGCS1 HMGN3
HOXA5 HPRT1 HSD17B7 HSPB1 ICAM3 IDH1 IDI1 IKBKE IKZF1 IMPA2 ITGB1BP1 ITM2A KRT13 LANCL1 LAPTM4B LGALS3BP LIG1 LIPA LSM3 LSM5 LSM6 LSS LUM MAD2L1 MAGEA3
MAGED1 MAP2K6 MCM4 MCM5 MGST2 MPZL2 MREG MRPL12 MRPL20 MSMO1 MSRB1 MXRA7 MYCBP MYH10 NCAPD3 NCKAP1L NDUFA3 NDUFA7 NDUFAB1 NDUFC1 NDUFS3 NEFH NELFCD NIPSNAP1 NME1
NME4 NMI NPY NR2F1 NSDHL NTS NUDT1 OIP5 OLFM1 PAFAH1B3 PDGFRL PDZD2 PKIA PLAC8 POLE2 POLR2L POP4 POP5 PPIC PPP2R1B PRDX2 PRR15L PTGER4 RARRES2 RCN2
RFC3 RFC5 RGS13 RIDA ROBO1 RPA3 RRM2 S100A2 S100A8 SAMM50 SC5D SCD SDHD SELENOP SERPINA1 SESN1 SFTPC SFTPD SIRT3 SIVA1 SKP2 SLC25A1 SLC25A15 SLC2A6 SLC37A4
SLC9A6 SLIRP SLPI SMCO4 SNRNP25 SNX10 SOD2 SORD SORL1 SPARC SPR SQLE SRD5A1 SRSF7 STAT1 STEAP3 STMN1 STUB1 SUB1 SYBU TARBP1 TARDBP TCTA TCTN1 TIA1
TIMM8B TMEM14A TMEM164 TMEM97 TMT1A TMX4 TNFSF10 TRIM22 TRIM29 TRIP13 TRMT2B TRMT5 TSPAN13 TSPAN6 TUBA1A UBL5 UCP2 UQCR10 VCAM1 VRK1 ZW10 ZWINT

Set: P-Rosanilinehcl
